# AC-55-CK61_10uM

Organism: Homo sapiens
Source: Harmonizome dataset NIBR DRUG-seq U2OS MoA Box Gene Expression Profiles
Set type: drug perturbation
Association: gene-drug perturbation associations by differential expression of gene following drug perturbation
Measurement: gene expression by RNA-seq

Dose=10uM, (2E,6E)-2,6-bis(4-hydroxy-3-methoxybenzylidene)cyclohexanone, Antiinflammatory Drugs;ABCG2) Inhibitors;Breast Cancer-Resistant Protein (BCRP;TNF Expression Inhibitors targeting ABCG2 (Novartis, 1550234)

Increased expression (133):
FTL FTH1 BLVRB HMOX1 ATP6V0B APRT RPL18A RPL12 UPP1 TRIM16 NQO1 TXNRD1 NBEAL1 CST3 CSNK2B PRDX1 RPLP2 C19orf33 TIMM8B BEST1 SQSTM1 RPS15 NT5C HMGA1 SLC3A2
QTRT1 FAU RPL37 RPS9 RPS19 GSTP1 UBC RPL37A NHP2 PSMB1 UBA52 RPL19 RPP21 RPLP1 SSR4 TIMP1 SSR3 NME1 RPL35 UNKL MZT2B MRPL52 RPL28 ROMO1 RPL38
NDUFB9 SDF2L1 TMEM205 PSMB7 RACK1 SELENOM C12orf57 ZNF593 MRPL13 PHB2 NME1-NME2 AIFM2 UBB UFD1 RPL15 RPS19BP1 GPX4 RPL31 AKR1A1 PFDN5 SCG5 SNU13 PSMB3 RPL36 POLR1D
UXT COX5A AIMP2 RPSA TOMM5 PSMD4 EIF4EBP1 PRDX5 SLC48A1 MT2A TMBIM6 RPS15A BAX RPS27 FKBP2 SEC61A1 RPS10 CCDC85B IMP4 ADRM1 ITGB5 NDUFB11 RPL8 RPS21 AUP1
DMAC1 PSMB6 SYT2 POLR2L GADD45GIP1 RSL24D1 SOD1 PSMB4 PSMA1 EMC3 NDUFS6 PSMB5 SPANXB1 SNRPD2 MRPL41 MYL12B TMEM258 RPS18 MYEOV XAGE1A PSMC3 CDPF1 MICOS13 COX6B1 RPL35A
ZNRD2 PSMA5 SYNGR2 EXOSC4 RPS2 CSNK1E PSMB2 SDC4

Decreased expression (41):
- TPM1 (tropomyosin 1)
- KRT75 (keratin 75)
- CXCL14 (C-X-C motif chemokine ligand 14)
- TMSB4X (thymosin beta 4 X-linked)
- DHRS2 (dehydrogenase/reductase 2)
- MAGED1 (MAGE family member D1)
- MARCKSL1 (MARCKS like 1)
- MCM7 (minichromosome maintenance complex component 7)
- COL1A1 (collagen type I alpha 1 chain)
- ACTG1 (actin gamma 1)
- EDN2 (endothelin 2)
- RAB11FIP4 (RAB11 family interacting protein 4)
- TK1 (thymidine kinase 1)
- KRT17 (keratin 17)
- ZNF503 (zinc finger protein 503)
- SPARC (secreted protein acidic and cysteine rich)
- RRM2 (ribonucleotide reductase regulatory subunit M2)
- ACTN1 (actinin alpha 1)
- MAB21L4 (mab-21 like 4)
- STMN1 (stathmin 1)
- RAB34 (RAB34, member RAS oncogene family)
- ENC1 (ectodermal-neural cortex 1)
- KDM1A (lysine demethylase 1A)
- MMP2 (matrix metallopeptidase 2)
- VPS72 (vacuolar protein sorting 72 homolog)
- SOX4 (SRY-box transcription factor 4)
- MYH9 (myosin heavy chain 9)
- ELAVL1 (ELAV like RNA binding protein 1)
- HNRNPAB (heterogeneous nuclear ribonucleoprotein A/B)
- WNT11 (Wnt family member 11)
- MYO3A (myosin IIIA)
- PEF1 (penta-EF-hand domain containing 1)
- GSN (gelsolin)
- ESYT1 (extended synaptotagmin 1)
- IRF2BP2 (interferon regulatory factor 2 binding protein 2)
- TGFBI (transforming growth factor beta induced)
- JUND (JunD proto-oncogene, AP-1 transcription factor subunit)
- FSTL1 (follistatin like 1)
- HAPLN1 (hyaluronan and proteoglycan link protein 1)
- EXOC3 (exocyst complex component 3)
- SCD (stearoyl-CoA desaturase)

Link: https://pubchem.ncbi.nlm.nih.gov/compound/1550234
